Harringtonine_NCI-H2122
Homo sapiens, Harmonizome dataset Tahoe Therapeutics Tahoe 100M Perturbation Atlas

Harringtonine perturbation in NCI-H2122 cell line (Tahoe Therapeutics)

Set type: drug perturbation
Association: gene-drug perturbation associations by differential expression of gene following drug perturbation
Measurement: gene expression by RNA-seq

Increased expression (100):
- EGR1 (early growth response 1)
- PPP1R15A (protein phosphatase 1 regulatory subunit 15A)
- CXCL8 (C-X-C motif chemokine ligand 8)
- GRB10 (growth factor receptor bound protein 10)
- ZFP36 (ZFP36 zinc finger CCCH-type)
- IFIT2 (interferon induced protein with tetratricopeptide repeats 2)
- KMT2C (lysine methyltransferase 2C)
- MAP4K4 (mitogen-activated protein kinase kinase kinase kinase 4)
- KLF10 (KLF transcription factor 10)
- JUN (Jun proto-oncogene, AP-1 transcription factor subunit)
- VIM (vimentin)
- VGF (VGF nerve growth factor inducible)
- SQSTM1 (sequestosome 1)
- BIRC3 (baculoviral IAP repeat containing 3)
- HNRNPA2B1 (heterogeneous nuclear ribonucleoprotein A2/B1)
- MGAT5 (alpha-1,6-mannosylglycoprotein 6-beta-N-acetylglucosaminyltransferase)
- B2M (beta-2-microglobulin)
- TXNIP (thioredoxin interacting protein)
- IFIT3 (interferon induced protein with tetratricopeptide repeats 3)
- IFIH1 (interferon induced with helicase C domain 1)
- RIGI (RNA sensor RIG-I)
- ATP1B3 (ATPase Na+/K+ transporting subunit beta 3)
- IMMP2L (inner mitochondrial membrane peptidase subunit 2)
- PTMA (prothymosin alpha)
- KDM6A (lysine demethylase 6A)
- TNFAIP3 (TNF alpha induced protein 3)
- H3-3B (H3.3 histone B)
- FOSL1 (FOS like 1, AP-1 transcription factor subunit)
- HIVEP2 (HIVEP zinc finger 2)
- ZC3HAV1 (zinc finger CCCH-type containing, antiviral 1)
- NUCKS1 (nuclear casein kinase and cyclin dependent kinase substrate 1)
- PMAIP1 (phorbol-12-myristate-13-acetate-induced protein 1)
- EEF2 (eukaryotic translation elongation factor 2)
- FN1 (fibronectin 1)
- IFIT1 (interferon induced protein with tetratricopeptide repeats 1)
- FOS (Fos proto-oncogene, AP-1 transcription factor subunit)
- IER2 (immediate early response 2)
- RPLP1 (ribosomal protein lateral stalk subunit P1)
- HIF1A (hypoxia inducible factor 1 subunit alpha)
- KTN1 (kinectin 1)
- RSAD2 (radical S-adenosyl methionine domain containing 2)
- GADD45B (growth arrest and DNA damage inducible beta)
- FNDC3A (fibronectin type III domain containing 3A)
- IGF2BP2 (insulin like growth factor 2 mRNA binding protein 2)
- YBX1 (Y-box binding protein 1)
- CENPF (centromere protein F)
- HMGB2 (high mobility group box 2)
- KRT17 (keratin 17)
- ARRDC4 (arrestin domain containing 4)
- CALM2 (calmodulin 2)
- PLK2 (polo like kinase 2)
- SETX (senataxin)
- SOD2 (superoxide dismutase 2)
- CITED2 (Cbp/p300 interacting transactivator with ED-rich tail 2)
- DENND4A (DENN domain containing 4A)
- EIF4G2 (eukaryotic translation initiation factor 4 gamma 2)
- NFKBIA (NFKB inhibitor alpha)
- OGA (O-GlcNAcase)
- SSH2 (slingshot protein phosphatase 2)
- BRD4 (bromodomain containing 4)
- UBE2E1 (ubiquitin conjugating enzyme E2 E1)
- SON (SON DNA and RNA binding protein)
- SMURF1 (SMAD specific E3 ubiquitin protein ligase 1)
- SFPQ (splicing factor proline and glutamine rich)
- KDM6B (lysine demethylase 6B)
- DNAJC5 (DnaJ heat shock protein family (Hsp40) member C5)
- GPBP1 (GC-rich promoter binding protein 1)
- SPAG9 (sperm associated antigen 9)
- PGK1 (phosphoglycerate kinase 1)
- TNIP1 (TNFAIP3 interacting protein 1)
- TRIP12 (thyroid hormone receptor interactor 12)
- APLP2 (amyloid beta precursor like protein 2)
- LAMB3 (laminin subunit beta 3)
- HLA-A (major histocompatibility complex, class I, A)
- CXCL2 (C-X-C motif chemokine ligand 2)
- TMSB10 (thymosin beta 10)
- NAMPT (nicotinamide phosphoribosyltransferase)
- REV3L (REV3 like, DNA directed polymerase zeta catalytic subunit)
- UBR4 (ubiquitin protein ligase E3 component n-recognin 4)
- IER3 (immediate early response 3)
- RSRC2 (arginine and serine rich coiled-coil 2)
- BRD2 (bromodomain containing 2)
- UBR5 (ubiquitin protein ligase E3 component n-recognin 5)
- ISG20 (interferon stimulated exonuclease gene 20)
- SRPK2 (SRSF protein kinase 2)
- RPLP2 (ribosomal protein lateral stalk subunit P2)
- CALR (calreticulin)
- TSC22D1 (TSC22 domain family member 1)
- SRSF3 (serine and arginine rich splicing factor 3)
- STAG2 (STAG2 cohesin complex component)
- PTPRN2 (protein tyrosine phosphatase receptor type N2)
- RBM25 (RNA binding motif protein 25)
- TMEM87A (transmembrane protein 87A)
- AP2B1 (adaptor related protein complex 2 subunit beta 1)
- ARHGAP26 (Rho GTPase activating protein 26)
- CXCL1 (C-X-C motif chemokine ligand 1)
- RNASEH2A (ribonuclease H2 subunit A)
- NUFIP2 (nuclear FMR1 interacting protein 2)
- GPR137B (G protein-coupled receptor 137B)
- HNRNPM (heterogeneous nuclear ribonucleoprotein M)

Decreased expression (100):
- PDE4D (phosphodiesterase 4D)
- MYO1E (myosin IE)
- ARIH1 (ariadne RBR E3 ubiquitin protein ligase 1)
- GAPDH (glyceraldehyde-3-phosphate dehydrogenase)
- KMT2E (lysine methyltransferase 2E (inactive))
- SND1 (staphylococcal nuclease and tudor domain containing 1)
- AKAP12 (A-kinase anchoring protein 12)
- MBD5 (methyl-CpG binding domain protein 5)
- PPFIBP1 (PPFIB scaffold protein 1)
- TRIO (trio Rho guanine nucleotide exchange factor)
- LMO7 (LIM domain 7)
- MSI2 (musashi RNA binding protein 2)
- ANKHD1 (ankyrin repeat and KH domain containing 1)
- MAML2 (mastermind like transcriptional coactivator 2)
- CSNK1A1 (casein kinase 1 alpha 1)
- NF1 (neurofibromin 1)
- FNIP1 (folliculin interacting protein 1)
- ARID1B (AT-rich interaction domain 1B)
- MYCBP2 (MYC binding protein 2)
- CERS6 (ceramide synthase 6)
- BIRC6 (baculoviral IAP repeat containing 6)
- CD55 (CD55 molecule (Cromer blood group))
- SERBP1 (SERPINE1 mRNA binding protein 1)
- USP53 (ubiquitin specific peptidase 53)
- SETD2 (SET domain containing 2, histone lysine methyltransferase)
- ANXA2 (annexin A2)
- ERN1 (endoplasmic reticulum to nucleus signaling 1)
- PTK2 (protein tyrosine kinase 2)
- GPC6 (glypican 6)
- RNF19A (ring finger protein 19A, RBR E3 ubiquitin protein ligase)
- EIF3H (eukaryotic translation initiation factor 3 subunit H)
- ZMYND8 (zinc finger MYND-type containing 8)
- ZBTB20 (zinc finger and BTB domain containing 20)
- RERE (arginine-glutamic acid dipeptide repeats)
- MBNL1 (muscleblind like splicing regulator 1)
- PAPOLA (poly(A) polymerase alpha)
- NCOA3 (nuclear receptor coactivator 3)
- YBX3 (Y-box binding protein 3)
- RUNX1 (RUNX family transcription factor 1)
- EIF3E (eukaryotic translation initiation factor 3 subunit E)
- ERC1 (ELKS/RAB6-interacting/CAST family member 1)
- RORA (RAR related orphan receptor A)
- TRPC4AP (transient receptor potential cation channel subfamily C member 4 associated protein)
- CTTN (cortactin)
- RPS14 (ribosomal protein S14)
- KDM2A (lysine demethylase 2A)
- SLC38A1 (solute carrier family 38 member 1)
- XPR1 (xenotropic and polytropic retrovirus receptor 1)
- TBL1XR1 (TBL1X/Y related 1)
- DGKD (diacylglycerol kinase delta)
- MICAL3 (microtubule associated monooxygenase, calponin and LIM domain containing 3)
- PPP2R2A (protein phosphatase 2 regulatory subunit Balpha)
- SMYD3 (SET and MYND domain containing 3)
- ERBB4 (erb-b2 receptor tyrosine kinase 4)
- TAX1BP1 (Tax1 binding protein 1)
- LRBA (LPS responsive beige-like anchor protein)
- RAD51B (RAD51 paralog B)
- PITPNC1 (phosphatidylinositol transfer protein cytoplasmic 1)
- CYTH1 (cytohesin 1)
- OSMR (oncostatin M receptor)
- ENAH (ENAH actin regulator)
- ACTN1 (actinin alpha 1)
- GDI2 (GDP dissociation inhibitor 2)
- HSD17B12 (hydroxysteroid 17-beta dehydrogenase 12)
- YWHAB (tyrosine 3-monooxygenase/tryptophan 5-monooxygenase activation protein beta)
- MBOAT2 (membrane bound glycerophospholipid O-acyltransferase 2)
- SLIT2 (slit guidance ligand 2)
- AKAP9 (A-kinase anchoring protein 9)
- VMP1 (vacuole membrane protein 1)
- CDC42BPA (CDC42 binding protein kinase alpha)
- PDIA3 (protein disulfide isomerase family A member 3)
- NAP1L4 (nucleosome assembly protein 1 like 4)
- MBNL2 (muscleblind like splicing regulator 2)
- PTGES2 (prostaglandin E synthase 2)
- KMT2A (lysine methyltransferase 2A)
- COG5 (component of oligomeric golgi complex 5)
- ROBO2 (roundabout guidance receptor 2)
- NRG1 (neuregulin 1)
- ITCH (itchy E3 ubiquitin protein ligase)
- TTC3 (tetratricopeptide repeat domain 3)
- FUT8 (fucosyltransferase 8)
- FTO (FTO alpha-ketoglutarate dependent dioxygenase)
- SLMAP (sarcolemma associated protein)
- ADARB2 (adenosine deaminase RNA specific B2 (inactive))
- COPA (coat protein complex I subunit alpha)
- CHORDC1 (cysteine and histidine rich domain containing 1)
- OXSR1 (oxidative stress responsive kinase 1)
- UBE2E2 (ubiquitin conjugating enzyme E2 E2)
- S100A10 (S100 calcium binding protein A10)
- DOCK5 (dedicator of cytokinesis 5)
- MAP1B (microtubule associated protein 1B)
- GOLGB1 (golgin B1)
- LGR4 (leucine rich repeat containing G protein-coupled receptor 4)
- AGAP1 (ArfGAP with GTPase domain, ankyrin repeat and PH domain 1)
- SEC31A (SEC31 homolog A, COPII component)
- P4HB (prolyl 4-hydroxylase subunit beta)
- GPATCH2L (G-patch domain containing 2 like)
- BPTF (bromodomain PHD finger transcription factor)
- SGIP1 (SH3GL interacting endocytic adaptor 1)
- FAT1 (FAT atypical cadherin 1)
